Nevirapine_NCI-H596
Homo sapiens, Harmonizome dataset Tahoe Therapeutics Tahoe 100M Perturbation Atlas

Nevirapine perturbation in NCI-H596 cell line (Tahoe Therapeutics)

Set type: drug perturbation
Association: gene-drug perturbation associations by differential expression of gene following drug perturbation
Measurement: gene expression by RNA-seq

Increased expression (100):
- DDX5 (DEAD-box helicase 5)
- MKI67 (marker of proliferation Ki-67)
- PCBP2 (poly(rC) binding protein 2)
- PTK2 (protein tyrosine kinase 2)
- ACTR3 (actin related protein 3)
- KMT2C (lysine methyltransferase 2C)
- SNX9 (sorting nexin 9)
- HSPD1 (heat shock protein family D (Hsp60) member 1)
- SMURF1 (SMAD specific E3 ubiquitin protein ligase 1)
- XRCC5 (X-ray repair cross complementing 5)
- PCM1 (pericentriolar material 1)
- DNAJC5 (DnaJ heat shock protein family (Hsp40) member C5)
- MEF2A (myocyte enhancer factor 2A)
- NGLY1 (N-glycanase 1)
- SUN1 (Sad1 and UNC84 domain containing 1)
- HNRNPH1 (heterogeneous nuclear ribonucleoprotein H1)
- WAC (WW domain containing adaptor with coiled-coil)
- RERE (arginine-glutamic acid dipeptide repeats)
- HSP90AB1 (heat shock protein 90 alpha family class B member 1)
- MATR3 (matrin 3)
- FNIP1 (folliculin interacting protein 1)
- CTNNA1 (catenin alpha 1)
- DTNA (dystrobrevin alpha)
- RTN4 (reticulon 4)
- NPM1 (nucleophosmin 1)
- ABCA1 (ATP binding cassette subfamily A member 1)
- LUC7L3 (LUC7 like 3 pre-mRNA splicing factor)
- ZNF292 (zinc finger protein 292)
- FNDC3A (fibronectin type III domain containing 3A)
- HELZ (helicase with zinc finger)
- SPAG9 (sperm associated antigen 9)
- RICTOR (RPTOR independent companion of MTOR complex 2)
- ITGB1 (integrin subunit beta 1)
- USP9X (ubiquitin specific peptidase 9 X-linked)
- EFNA5 (ephrin A5)
- TNRC6B (trinucleotide repeat containing adaptor 6B)
- RBPJ (recombination signal binding protein for immunoglobulin kappa J region)
- ANKRD12 (ankyrin repeat domain 12)
- PLCB1 (phospholipase C beta 1)
- HNRNPC (heterogeneous nuclear ribonucleoprotein C)
- GFPT1 (glutamine--fructose-6-phosphate transaminase 1)
- ROBO2 (roundabout guidance receptor 2)
- MBD5 (methyl-CpG binding domain protein 5)
- NCOA3 (nuclear receptor coactivator 3)
- PARD3 (par-3 family cell polarity regulator)
- MMAB (metabolism of cobalamin associated B)
- KCNMA1 (potassium calcium-activated channel subfamily M alpha 1)
- ERRFI1 (ERBB receptor feedback inhibitor 1)
- CAMTA1 (calmodulin binding transcription activator 1)
- EXT1 (exostosin glycosyltransferase 1)
- CANX (calnexin)
- KDM2A (lysine demethylase 2A)
- NCOR1 (nuclear receptor corepressor 1)
- ZBTB20 (zinc finger and BTB domain containing 20)
- KANSL1 (KAT8 regulatory NSL complex subunit 1)
- UBE2D3 (ubiquitin conjugating enzyme E2 D3)
- JAK1 (Janus kinase 1)
- RBM39 (RNA binding motif protein 39)
- PABPC1 (poly(A) binding protein cytoplasmic 1)
- NKTR (natural killer cell triggering receptor)
- TAF1D (TATA-box binding protein associated factor, RNA polymerase I subunit D)
- AGAP1 (ArfGAP with GTPase domain, ankyrin repeat and PH domain 1)
- FNDC3B (fibronectin type III domain containing 3B)
- PRRC2C (proline rich coiled-coil 2C)
- LOC112694756 (uncharaterized LOC112694756)
- BIRC6 (baculoviral IAP repeat containing 6)
- GOLGA4 (golgin A4)
- MYH9 (myosin heavy chain 9)
- TPI1 (triosephosphate isomerase 1)
- EZR (ezrin)
- UBA6 (ubiquitin like modifier activating enzyme 6)
- ZFAND3 (zinc finger AN1-type containing 3)
- OGA (O-GlcNAcase)
- ESYT2 (extended synaptotagmin 2)
- TBC1D22A (TBC1 domain family member 22A)
- NFAT5 (nuclear factor of activated T cells 5)
- MON2 (MON2 regulator of endosome-to-Golgi trafficking)
- AKAP9 (A-kinase anchoring protein 9)
- PTPRJ (protein tyrosine phosphatase receptor type J)
- PDE10A (phosphodiesterase 10A)
- HNRNPU (heterogeneous nuclear ribonucleoprotein U)
- DSCAM (DS cell adhesion molecule)
- ARID4B (AT-rich interaction domain 4B)
- ANKRD11 (ankyrin repeat domain 11)
- ARIH1 (ariadne RBR E3 ubiquitin protein ligase 1)
- TEAD1 (TEA domain transcription factor 1)
- AKT3 (AKT serine/threonine kinase 3)
- TRIO (trio Rho guanine nucleotide exchange factor)
- NKD1 (NKD inhibitor of Wnt signaling pathway 1)
- PSD3 (pleckstrin and Sec7 domain containing 3)
- RPLP1 (ribosomal protein lateral stalk subunit P1)
- ADAMTS6 (ADAM metallopeptidase with thrombospondin type 1 motif 6)
- ATP2B1 (ATPase plasma membrane Ca2+ transporting 1)
- CD44 (CD44 molecule (IN blood group))
- RPL7A (ribosomal protein L7a)
- GNPDA1 (glucosamine-6-phosphate deaminase 1)
- P4HA1 (prolyl 4-hydroxylase subunit alpha 1)
- MDM2 (MDM2 proto-oncogene)
- NSD2 (nuclear receptor binding SET domain protein 2)
- ANO6 (anoctamin 6)

Decreased expression (100):
- GAPDH (glyceraldehyde-3-phosphate dehydrogenase)
- TMSB10 (thymosin beta 10)
- RPS6 (ribosomal protein S6)
- VIM (vimentin)
- RPS8 (ribosomal protein S8)
- FN1 (fibronectin 1)
- NAP1L1 (nucleosome assembly protein 1 like 1)
- PKM (pyruvate kinase M1/2)
- AKAP12 (A-kinase anchoring protein 12)
- FTL (ferritin light chain)
- HSP90B1 (heat shock protein 90 beta family member 1)
- TPT1 (tumor protein, translationally-controlled 1)
- RPL35A (ribosomal protein L35a)
- RPS12 (ribosomal protein S12)
- RPL26 (ribosomal protein L26)
- STC1 (stanniocalcin 1)
- PDE4D (phosphodiesterase 4D)
- TNKS (tankyrase)
- PTMA (prothymosin alpha)
- ASPH (aspartate beta-hydroxylase)
- FMNL2 (formin like 2)
- INTS6 (integrator complex subunit 6)
- RPL37A (ribosomal protein L37a)
- LDHA (lactate dehydrogenase A)
- AHNAK (AHNAK nucleoprotein)
- CCNI (cyclin I)
- MCL1 (MCL1 apoptosis regulator, BCL2 family member)
- HLA-B (major histocompatibility complex, class I, B)
- TANC2 (tetratricopeptide repeat, ankyrin repeat and coiled-coil containing 2)
- LRRFIP1 (LRR binding FLII interacting protein 1)
- AKAP13 (A-kinase anchoring protein 13)
- SLC38A2 (solute carrier family 38 member 2)
- SPTBN1 (spectrin beta, non-erythrocytic 1)
- NF1 (neurofibromin 1)
- KMT2E (lysine methyltransferase 2E (inactive))
- PLOD2 (procollagen-lysine,2-oxoglutarate 5-dioxygenase 2)
- UBC (ubiquitin C)
- JMJD1C (jumonji domain containing 1C)
- HSPA5 (heat shock protein family A (Hsp70) member 5)
- OSMR (oncostatin M receptor)
- S100A9 (S100 calcium binding protein A9)
- CD55 (CD55 molecule (Cromer blood group))
- NAV1 (neuron navigator 1)
- B2M (beta-2-microglobulin)
- VCL (vinculin)
- POTEF (POTE ankyrin domain family member F)
- BRIP1 (BRCA1 interacting DNA helicase 1)
- SND1 (staphylococcal nuclease and tudor domain containing 1)
- FLNB (filamin B)
- RPL12 (ribosomal protein L12)
- RAB1A (RAB1A, member RAS oncogene family)
- MAP1B (microtubule associated protein 1B)
- DST (dystonin)
- SP100 (SP100 nuclear body protein)
- MAP4 (microtubule associated protein 4)
- FTH1 (ferritin heavy chain 1)
- SEC31A (SEC31 homolog A, COPII component)
- RAB3GAP1 (RAB3 GTPase activating protein catalytic subunit 1)
- EIF4G3 (eukaryotic translation initiation factor 4 gamma 3)
- SLMAP (sarcolemma associated protein)
- RPL13A (ribosomal protein L13a)
- RPL19 (ribosomal protein L19)
- HERC4 (HECT and RLD domain containing E3 ubiquitin protein ligase 4)
- SETD5 (SET domain containing 5)
- PRELID2 (PRELI domain containing 2)
- RPLP2 (ribosomal protein lateral stalk subunit P2)
- LPP (LIM domain containing preferred translocation partner in lipoma)
- RPL37 (ribosomal protein L37)
- RPLP0 (ribosomal protein lateral stalk subunit P0)
- MYO1E (myosin IE)
- BBX (BBX high mobility group box domain containing)
- PPP1R12A (protein phosphatase 1 regulatory subunit 12A)
- EIF1 (eukaryotic translation initiation factor 1)
- WSB1 (WD repeat and SOCS box containing 1)
- CNKSR3 (CNKSR family member 3)
- LMNA (lamin A/C)
- CDCP1 (CUB domain containing protein 1)
- SMAD3 (SMAD family member 3)
- RPL11 (ribosomal protein L11)
- ADAM10 (ADAM metallopeptidase domain 10)
- LAMB3 (laminin subunit beta 3)
- SEMA3A (semaphorin 3A)
- ACTG1 (actin gamma 1)
- RNF213 (ring finger protein 213)
- PRKCA (protein kinase C alpha)
- MT2A (metallothionein 2A)
- PGK1 (phosphoglycerate kinase 1)
- TRIP12 (thyroid hormone receptor interactor 12)
- FOXP1 (forkhead box P1)
- ERC2 (ELKS/RAB6-interacting/CAST family member 2)
- MED13L (mediator complex subunit 13L)
- TCF7L2 (transcription factor 7 like 2)
- TAS2R14 (taste 2 receptor member 14)
- RACK1 (receptor for activated C kinase 1)
- S100A6 (S100 calcium binding protein A6)
- CSNK1A1 (casein kinase 1 alpha 1)
- RPL15 (ribosomal protein L15)
- IGF2BP2 (insulin like growth factor 2 mRNA binding protein 2)
- MACF1 (microtubule actin crosslinking factor 1)
- TAOK3 (TAO kinase 3)
